Gene set: Z-Dna Binding Osteogenic Mesenchymal GSE117334 1
Species: Mus musculus
Database: Enrichr library RNAseq Automatic GEO Signatures Mouse
Study: GSE117334
Set type: genes differentially expressed between conditions of a GEO RNA-seq study

Up-regulated or higher (250):
4833439L19Rik, Abca1, Acaa1a, Acox3, Adam12, Adamts12, Adarb1, Ago4, Ak1, Ak4, Akap13, Aldh1l1, Aldh4a1, Aldoa, Aldoc, Ank3, Anxa5, Ap1b1, Apaf1, Arap1, Atp6v0c, Atp6v0d2, Atp6v1a, Atp6v1e1, Bmal1,
Bpgm, Btg1, C1qa, C1qb, C1qc, Casp4, Cav2, Ccbe1, Ccl6, Ccl9, Ccng1, Ccpg1, Cd300c2, Cd37, Cd53, Cd83, Cd93, Cdkn1a, Chd7, Clec4n, Clec7a, Cmtm6, Cndp2, Col5a2, Col5a3,
Creb3l2, Creld1, Crip2, Csf1r, Csgalnact1, Ctla2a, Ctla2b, Ctsb, Ctsc, Ctsl, Ctsz, Ctxn1, Cux1, Cxcl16, Cxcr4, Dab2, Dact1, Dad1, Dcxr, Dgka, Dmxl2, Dnajb14, Dock4, Ecm1, Eda2r,
Edil3, Ehd4, Ei24, Entpd4, Entpd4b, Epn1, Erlin2, Etnk1, Fabp5, Fam20c, Fbln2, Fbxl20, Fcrl2, Fn1, Fxyd5, G3bp2, Galc, Galnt7, Gas7, Gcnt2, Ggta1, Glul, Gm10108, Golga7, Gpm6b,
Gpr146, Gtf3c1, Gtse1, Hcls1, Herc1, Hif1a, Homer3, Hpcal1, Hpgds, Htra1, Ifitm2, Igsf6, Ikbke, Il16, Il4ra, Irf2bpl, Itgav, Itgb5, Itgbl1, Itm2c, Jak3, Kif26b, Laptm5, Lgmn, Lhfpl2,
Lman2l, Lpar1, Lpcat2, Lpin1, Lpin2, Lrp10, Lrrk1, Madd, Maged1, Magt1, Man1a, Masp1, Mcl1, Mex3b, Mllt6, Mmp15, Mn1, Mrc1, Ms4a4a, Ms4a6d, Ms4a7, Mt1, Mt2, Myl12b, Myo1e,
Myo7a, Narf, Nbr1, Ncf2, Neu1, Nfam1, Notch1, Notch3, Nrep, Nt5e, Nucb2, Ophn1, P2ry12, P2ry6, Pde4b, Pfkfb3, Pgam1, Pgap6, Pik3r5, Pla2g15, Plat, Plekhb2, Pmaip1, Pon3, Prdx2,
Prkar1a, Prr14l, Ptgfrn, Ptp4a3, Ptprj, Purb, Rab11fip5, Rab5b, Rcbtb2, Rhbdf2, Rassf4, Rnasel, Rnf149, Rnf181, Rnpep, Rragd, Sash1, Sbno2, Scarb2, Sdf2l1, Sec24c, Selenop, Sema5a, Serinc3, Serpine2,
Sesn3, Sft2d2, Shisa9, Slc12a9, Slc16a2, Slc38a6, Slc43a2, Slc6a6, Sox4, Srgn, Stard13, Stk17b, Sulf1, Sulf2, Susd6, Syk, Tanc2, Tbc1d9, Tcf4, Tcn2, Tgm2, Tifab, Tlr2, Tlr7, Tmbim4,
Tmem176b, Tmem64, Tmem98, Tnfaip8l2, Tpp1, Trp53bp1, Tyrobp, Ube3b, Ugt1a7c, Uhmk1, Vps54, Vsir, Wbp1, Wbp2, Wdfy3, Wdfy4, Wdr35, Wfdc17, Whrn, Xpr1, Ywhaq-ps3, Zcchc24, Zfp385a, Zfp52, Zfyve26

Down-regulated or lower (250):
Col4a1, Rps24, Ero1a, Chst14, Nucleolin, Myo1d, Slc39a10, Alpl, Colgalt1, Ergic2, Cnn2, Plpp1, Tmem47, Tln1, Mtss2, Sdc1, Gys1, Svep1, Hspa1b, Cluh, Hnrnpa1, Colec12, Gsn, Wwtr1, Hmga2,
Acsl5, Mylk, Igf1r, Slc7a1, Map1a, Hspb1, Fat1, Cemip, Golim4, Fstl1, Rcan2, Dysf, Rnd3, Arf4, Ywhag, Fhl1, Esyt2, Efemp2, Fst, Prrx1, 2900026A02Rik, Esd, Srpx2, Megf6, Cspg4,
Strap, Tgfbr2, Fgf7, Pabpc4, Smtn, Nexn, Fads3, Septin11, Ttyh2, Trpc4ap, Mettl9, Olfml2b, Crat, Sacs, Vcl, Lrp4, Sh3d19, Itga11, Synpo2, Lmod1, Ibsp, Adcy6, Shc1, Antxr1, Fkbp9,
Cnot12, Angpt4, Timp3, Serpine1, Acta2, Zfand3, Arhgap29, H2-D1, Selenon, Cdc42bpa, Npm1, Map6, Phldb2, Epha2, Lmna, Syngr2, Clock, Rps20, Tmsb10, Nid1, Nab1, Ssr1, H2-K1, Ccn1, Cbr2,
Igf2r, Capn2, Slc44a1, Myom1, Tpm3, Smpd3, Lrrfip1, Dmpk, Pdk4, Tagln, Map4, Ece1, Mical2, Cad, Nrcam, Nfe2l2, Bcat1, Slc13a5, Myo1c, Map7d1, Tpm2, Gm10275, Flna, Tmem119, Unc5b,
Prss35, Cfl2, Bak1, Prkaa1, Insc, Zbp1, Dnajb4, Mrc2, Tmx4, Wasf2, Rpl23a-ps3, Dlc1, Col8a1, Sh3kbp1, Ndnf, Cnn1, Angptl2, Bicc1, Atf7, Adgrf5, Neo1, Actg2, Psat1, Nop58, Cryab,
Serpinh1, Actn1, Arhgef2, Cd248, Ptprd, Rras2, Myh9, Flnb, Ryk, Sdc3, Akap12, Tgfb1i1, Rspo2, Gng10, Vasn, Cavin1, Mthfd2, Npr3, Tnfrsf11b, Tbc1d2b, Lurap1l, Mgp, Nras, Ly75, Npdc1,
Ubap2l, Csf1, Sorbs1, Myadm, Slc39a13, Tspan4, Galnt10, Ghr, Tmem123, Tead1, Pcsk6, Rps23, Dpysl3, Piezo1, Rps23-ps1, Tmod3, Amotl1, Loxl1, Smurf2, Cdsn, Phospho1, Parp3, Ctnnd1, Add1, Sorbs2,
Ccnd1, Kazn, Efnb1, Tmco1, Tpm1, Epdr1, Lrrc32, Thsd4, Vat1, Gpc1, Rai14, Lifr, Postn, Mme, Rhobtb3, Tgfb3, Gadd45g, Atf5, Clip2, Aebp1, Glce, Slc7a5, Phgdh, Synpo, Niban1,
2310022B05Rik, Ptx3, Slc30a4, Timp2, Inhba, Col1a1, Hspa9, Pdia3, Myl9, Fbln5, Adamtsl3, Ccn2, Hnrnpf, Emp1, Mtap, Cxcl12, Rab34, Nr1d2, Gga2, Tor1aip1, Hdlbp, Cmtm3, Lama5, Tpm4, Ccn5
